# Artemether_Hs 766T

Organism: Homo sapiens
Source: Harmonizome dataset Tahoe Therapeutics Tahoe 100M Perturbation Atlas
Set type: drug perturbation
Association: gene-drug perturbation associations by differential expression of gene following drug perturbation
Measurement: gene expression by RNA-seq

Artemether perturbation in Hs 766T cell line (Tahoe Therapeutics)

Increased expression (100):
- ANXA1 (annexin A1)
- NFATC2 (nuclear factor of activated T cells 2)
- LMO7 (LIM domain 7)
- CD44 (CD44 molecule (IN blood group))
- MTSS1 (MTSS I-BAR domain containing 1)
- NDRG1 (N-myc downstream regulated 1)
- TIMP3 (TIMP metallopeptidase inhibitor 3)
- MSN (moesin)
- MBNL2 (muscleblind like splicing regulator 2)
- TMSB4X (thymosin beta 4 X-linked)
- FN1 (fibronectin 1)
- MEF2A (myocyte enhancer factor 2A)
- ESYT2 (extended synaptotagmin 2)
- LRRFIP1 (LRR binding FLII interacting protein 1)
- PODXL (podocalyxin like)
- TRIO (trio Rho guanine nucleotide exchange factor)
- FNDC3B (fibronectin type III domain containing 3B)
- JMJD1C (jumonji domain containing 1C)
- PALM2AKAP2 (PALM2 and AKAP2 fusion)
- EZR (ezrin)
- ATP1B1 (ATPase Na+/K+ transporting subunit beta 1)
- PGK1 (phosphoglycerate kinase 1)
- ARHGAP21 (Rho GTPase activating protein 21)
- KCNMA1 (potassium calcium-activated channel subfamily M alpha 1)
- AKAP13 (A-kinase anchoring protein 13)
- ALCAM (activated leukocyte cell adhesion molecule)
- PLS3 (plastin 3)
- SLK (STE20 like kinase)
- PICALM (phosphatidylinositol binding clathrin assembly protein)
- PDLIM5 (PDZ and LIM domain 5)
- SQLE (squalene epoxidase)
- IQGAP1 (IQ motif containing GTPase activating protein 1)
- FAM107B (family with sequence similarity 107 member B)
- VCL (vinculin)
- RFX2 (regulatory factor X2)
- FOS (Fos proto-oncogene, AP-1 transcription factor subunit)
- YWHAZ (tyrosine 3-monooxygenase/tryptophan 5-monooxygenase activation protein zeta)
- PHLDB2 (pleckstrin homology like domain family B member 2)
- KDM6A (lysine demethylase 6A)
- NR3C1 (nuclear receptor subfamily 3 group C member 1)
- DSPP (dentin sialophosphoprotein)
- FOXO1 (forkhead box O1)
- FHIP1A (FHF complex subunit HOOK interacting protein 1A)
- ABTB2 (ankyrin repeat and BTB domain containing 2)
- KIAA1217 (KIAA1217)
- ARIH1 (ariadne RBR E3 ubiquitin protein ligase 1)
- ITCH (itchy E3 ubiquitin protein ligase)
- MLF1 (myeloid leukemia factor 1)
- SPAG9 (sperm associated antigen 9)
- UBA6 (ubiquitin like modifier activating enzyme 6)
- B4GALT5 (beta-1,4-galactosyltransferase 5)
- PSD3 (pleckstrin and Sec7 domain containing 3)
- KLF5 (KLF transcription factor 5)
- EMP1 (epithelial membrane protein 1)
- GBE1 (1,4-alpha-glucan branching enzyme 1)
- RBM39 (RNA binding motif protein 39)
- SLC12A2 (solute carrier family 12 member 2)
- RAB14 (RAB14, member RAS oncogene family)
- EXT1 (exostosin glycosyltransferase 1)
- ANKRD33B (ankyrin repeat domain 33B)
- SIK3 (SIK family kinase 3)
- LAMC2 (laminin subunit gamma 2)
- PDE4D (phosphodiesterase 4D)
- ATP2B4 (ATPase plasma membrane Ca2+ transporting 4)
- GOLGB1 (golgin B1)
- BAIAP2L1 (BAR/IMD domain containing adaptor protein 2 like 1)
- FOSB (FosB proto-oncogene, AP-1 transcription factor subunit)
- ABL2 (ABL proto-oncogene 2, non-receptor tyrosine kinase)
- BZW1 (basic leucine zipper and W2 domains 1)
- YWHAG (tyrosine 3-monooxygenase/tryptophan 5-monooxygenase activation protein gamma)
- F3 (coagulation factor III, tissue factor)
- KMT2E (lysine methyltransferase 2E (inactive))
- NCOR2 (nuclear receptor corepressor 2)
- RAPGEF2 (Rap guanine nucleotide exchange factor 2)
- DPY19L1 (dpy-19 like C-mannosyltransferase 1)
- CAMK1D (calcium/calmodulin dependent protein kinase ID)
- PPP1R15B (protein phosphatase 1 regulatory subunit 15B)
- CYSTM1 (cysteine rich transmembrane module containing 1)
- MBOAT2 (membrane bound glycerophospholipid O-acyltransferase 2)
- ARRDC3 (arrestin domain containing 3)
- ITPRID2 (ITPR interacting domain containing 2)
- SMG1 (SMG1 nonsense mediated mRNA decay associated PI3K related kinase)
- KDM2A (lysine demethylase 2A)
- POFUT4 (protein O-fucosyltransferase 4)
- DIAPH1 (diaphanous related formin 1)
- CD47 (CD47 molecule)
- RRP12 (ribosomal RNA processing 12 homolog)
- RNF217 (ring finger protein 217)
- TPR (translocated promoter region, nuclear basket protein)
- SQSTM1 (sequestosome 1)
- CALB1 (calbindin 1)
- RASAL2 (RAS protein activator like 2)
- ANLN (anillin, actin binding protein)
- CRY1 (cryptochrome circadian regulator 1)
- CBFA2T2 (CBFA2/RUNX1 partner transcriptional co-repressor 2)
- DST (dystonin)
- ZSWIM6 (zinc finger SWIM-type containing 6)
- ERRFI1 (ERBB receptor feedback inhibitor 1)
- RPS6KA3 (ribosomal protein S6 kinase A3)
- SUCO (SUN domain containing ossification factor)

Decreased expression (100):
TMSB10, HSPA5, AHNAK, GAPDH, HSP90B1, PTMA, MT2A, RPS8, RPS21, RPS27A, RPS3, RPS6, RPL23, RPLP2, KRT17, RPLP1, RPS12, RPS25, ENO1, RPL12, EIF2S2, UBC, RPS19, FLNB, GARS1,
PKM, DPYD, RPS13, S100A6, RPL37A, CALR, ASPH, RPL8, RPL34, TOP1, RPL26, YBX1, RPL5, RPS20, RPL28, PLEC, RPL36, RPS27, DHRS3, RPL11, ARHGAP29, RPS14, RPL19, TPT1, RPL35,
LMNA, RPS29, SH3BGRL3, RPS24, ITGA2, RACK1, MARCKS, MECOM, PLAT, RPS16, SLC25A37, ALDH3A1, CEMIP, RPL37, EEF2, LOC112694756, S100A2, BCL2L1, MYL6, S100A10, FTL, RPS2, DOCK5, CLU, EPB41L1,
RPL32, IL1RAPL1, IFITM3, RPL30, GNAS, CNRIP1, CD55, RPL18, RPL7A, RPL27A, ARL6IP1, RPL17-C18orf32, NPM1, RPL35A, PDIA3, NAP1L1, S100A9, DLG1, HSD17B2, FOXP1, ANKRD11, P4HB, RPS11, SEC61G, FSCN1
